Cloxacillin-1200 mg/kg in Water-Rat-Kidney-5d
Rattus norvegicus, Enrichr library DrugMatrix

Set type: genes differentially expressed in rat or human cells and tissues after a compound
Resource: https://ntp.niehs.nih.gov/drugmatrix/

Up-regulated or higher (302):
Acadl, Acat1, Actl6a, Adi1, Aifm1, Akr1a1, Akr7a3, Anapc11, Ankmy2, Apoe, Arl6ip5, Arpc1a, Atf3, Atf6b, Atp5f1c, Atp5mc1, Atp5mc2, Atp5mc3, Atp5po, Atp6v0b, Atp6v1c1, B3galnt1, Bbs2, Bdh2, Bkgd,
Bnip3l, Bola1, Btg2, Bzw2, C18h18orf32, C1h11orf58, C5h1orf174, C5h1orf210, Calml4, Camta2, Capn10, Cbr4, Ccng1, Cct2, Cd74, Cdc42, Cdc50a, Cdc5l, Cdk1, Cdk19, Cdo1, Cebpd, Cela1, Ces1c, Chd7,
Chrac1, Churc1, Ciao2a, Cib1, Cib2, Cltrn, Cmpk1, Cnn3, Commd6, Comt, Cops9, Cox14, Cox7a2l, Cox7b, Crb3, Crym, Cstb, Ctsf, Cxcl1, Daam1, Dcph1, Defb1, Depp1, Dnaja2, Dnajc15,
Dnpep, Dpys, Dus1l, Dusp11, Echdc2, Eci3, Eef1b2, Eif2s1, Eif2s2, Eif5, Emc3, Ephx2, Erlin1, Etfb, Exosc4, Fahd2a, Fam111a, Fam98c, Fgf9, Fh, Fn3k, Fos, Fth1, Gadd45a, Gadd45gip1,
Gbe1, Gc, Gchfr, Gdf15, Gem, Gnmt, Gnpnat1, Gprc5c, Gpx3, Gpx8, Grhpr, Grpel1, Gsta2, H1f0, Habp4, Hddc2, Hdip1, Higd1b, Hikeshi, Hmga2, Hnrnpa1, Hpcal1, Hpgd, Hsd17b10, Hsd17b2,
Hspe1, Hypk, Id2, Ier2, Ifrd1, Ivd, Junb, Khk, Kifc1, Krt7, Ldha, Ldhb, Lenep, Lmbrd1, Lrrc42, Ltap1, Manba, Mat2b, Mbl1, Mdh2, Me1, Mgmt, Mpc1, Mrpl17, Mrpl18,
Mrpl21, Mrpl28, Mrpl32, Mrpl41, Mrpl42, Mrpl53, Mrpl9, Mrps23, Mrps24, Mrps25, Mrps31, Mrps35, Mrps7, Msrb1, Mterf4, Nae1, Nat8f3, Naxd, Naxe, Ncbp1, Ndufa10l1, Ndufa3, Ndufb11, Ndufb8, Ndufs2,
Nedd8, Nfe2l2, Cbfb, Ninj1, Notch2, Nsmce1, Nudt14, Odc1, Pabir1, Palm2akap2, Park7, Paxx, Pbld1, Pccb, Pdcd6ip, Pde4b, Per1, Pfdn1, Pfdn5, Pgam1, Pgcka1, Plaat3, Plac8, Pnrc1, Pold4,
Polr2g, Ppp1r14a, Ppp1r1a, Prodh2, Prp2, Psat1, Psma2, Psma4, Psma5, Psma6, Psmb10, Psmb3, Psmb4, Psmb7, Psme1, Psph, Ptcd3, Rab29, Rab5if, Ran, Rarres2, Rasl10a, Rb1, Rbp1, Rdh10,
RGD1565157, Rhoc, Rnaset2, Rnls, Rpl12, Rpl13a, Rpl32, Rpl35a, Rpl6, Rpp14, Rps10, Rps11, Rps17, Rps19, Rps20, Rps3a, Rps5, RT1-Da, S100a16, Sar1b, Scoc, Selenof, Selenoh, Sertad1, Slc12a2,
Slc17a5, Slc22a12, Slc25a25, Slc7a12, Snx14, Sod1, St3gal5, St3gal6, Stk3, Stx5, Sub1, Tagln2, Tarbp2, Tbc1d10a, Tbca, Timcc, Timm10, Timm23, Timm8a1, Tmed7, Tmem11, Tmem126a, Tmem147, Tmem14c, Tmem205,
Tmem252, Tmem256, Tmem50a, Tnfrsf9, Tnfsf12, Tpd52l2, Trappc5, Trappc6a, Tsc22d3, Ttc1, Txn1, Txndc12, Uba2, Ubl3, Uqcc2, Uqcrh, Urod, Use1, Vmp1, Washc3, Wfdc2, Wtap, Yipf1, Yipf5, Yrdc,
Zfand6, Zfp787

Down-regulated or lower (298):
Rbpms2, Cth, Mdh1, Ppp2r1b, Crtap, Hmgn1, Rdh16, Dusp3, C1qbp, Osgin1, Mgll, Rmnd5a, Crat, Rpl39, Spp2, Ip6k1, Cxcl12, Akr1b1, Aadat, Jade1, Lrpap1, Sparc, Psmd2, Tomm22, Cux1-ps1,
Pttg1ip, Atrnl1, Tgfbr2, Agrn, Coa5, Serping1, Micos10, Tpcn1, Gclc, Acsl4, Nit1, Scamp2, Slc7a7, Tsc22d1, Slc22a2, Oxa1l, Plekhb2, Sf3b2, Copa, P4hb, Clcnka, Selenop, Glod5, Ewsr1, Ndufs7,
Tpt1, Snx6, LOC685548, Cryab, Zfp36l1, Ctsh, Pklr, Fmo3, Kiaa1191, Gstt3, Slc25a10, Prelid1, Immt, Gstp1, Inmt, Skap2, Ethe1, Dgkg, Cryz, Glmp, Thada, Atp6v1a, Bsg, Thap7, Cyp4a8,
Rnf5, Cyb5a, Bmpr1a, Gamt, Anpep, Furin, Usp5, Tceal9, Grm7, Gclm, Hipk1, Ctdsp1, Trim28, Bola3, Umod, Tspan3, Hnmt, Bzw1, Etnk1, Sumo3, Txnip, Nrg1, Ezr, Mfn2, Sostdc1,
Stmn1, Igfbp3, Hspa8, Epcam, Vegfa, Anxa5, Ppfibp1, Ndel1, Mrfap1, Slc25a3, Pmpca, Tgm2, Hdhd5, Nptxr, Abhd14b, Hand1, Dlat, Spp1, Lamp1, Tln1, Slc37a4, Prkar2a, Gatm, Smpd1, Pnpla2,
Dennd5a, Pcbp1, Cfl1, Pnp, Cisd3, Bpnt1, Maf, Dync1i2, Acox1, Cycs, Ap2m1, Adss2, Rpl10, Tmed9, Atp1b1, Igfbp5, Rufy1, Glul, Col4a5, Btbd2, Selenbp1, Nedd4l, Abhd14a, Tns1, Map4k3,
Nedd4, Gdi2, Ptpn11, Calm3, Tcp1, Tatdn2, Rab11b, Pah, Wsb2, Fxyd2, Pxmp4, Rtl8a, Ankrd13c, Mrpl16, Cisd1, Spcs3, Mecom, Atp1b3, C13h1orf115, Lypla2, Acy1, Src, Hnrnpm, Cmtr1, Nnt,
G6pc1, Grn, Sptbn1, Rraga, Chd1l, Rida, Smad5, Lrpprc, Arl8b, Slc38a2, Mtmr2, Hao2, Cx3cl1, Prss8, Id3, Fbln5, Bri3, Mtarc2, Hnrnpk, Rpl10a, Ppp1cc, Enpep, Atp5f1a, Slc3a1, Egf,
Dhtkd1, Nlgn2, Ak3, Ugdh, Tst, Pitpnb, Sft2d2, Nherf1, Sltm, Dstn, Ndrg1, Guk1, Abcc4, Dio1, Fbp1, Psma1, Dpp4, Slc4a4, Arl2bp, Ctbp1, Sec31a, Ncoa1, Tmed2, Lgals3, Mag,
Atp5f1d, Rps6, Galnt11, Ibsp, Ctsl, Tardbp, Tmem167b, Col4a1, Mrps18a, Eif4g2, Slco1a1, Dpp7, Sdcbp, Atp6ap2, Pck1, Fam120a, Rad23b, C17h6orf62-ps1, Pyroxd2, Atad1, Degs1, Egln1, Sert1, Tff3, Rab11fip5,
Cmbl, Agxt2, Copb2, Btf3, Sypl1, Slc27a2, Ndufb10, Kgd4, Acadm, Wdr13, Vdac2, Ddx6, Acsm2, Coprs, Stard7, Pgk1, Fhl1, Acsl3, Uqcrc2, RGD1561181, Abhd17c, Nudt4, Uhrf2, Abcb10, Xylb,
Ccdc47, Rps15, Cox5a, Prdx1, Akt1, Hsbp1, Cndp1, Ddit4l, Clp1, Nat9, Fbxw11, Pgrmc1, Rnpep, Lsm14a, Taldo1, Myh9, LOC103690178, Lrp2, Rfk, Dcxr, Tpm4, Prkab1, Canx
